# CPC014 A375 6H-BRD-A75931230-10.0

Organism: Homo sapiens
Source: Enrichr library LINCS L1000 Chem Pert
Set type: genes differentially expressed after treatment with a drug or compound
Resource: https://clue.io/

Up-regulated or higher (50):
ELOVL6 ANGPT2 ZNF451 FSD1 ZNF329 WWOX KERA IL13RA1 ULK2 DDX31 DECR2 PTPN22 NPR2 ARHGAP12 MAP2K3 NTRK2 HUS1 KCNMA1 AHCYL2 NFIB ECEL1 CEP72 CLN3 ABR CAPRIN1
CDK10 IFRD1 CHRNA2 LAP3 NRP2 ITGA10 IL16 PDK3 EHBP1 DICER1 LDB3 CBLB PTK2B MTHFD2 COL4A3 KLC2 SYNGR3 IL6ST CNOT4 ZNF33B GAR1 CTDP1 IMPG1 TRAM2 PAIP1

Down-regulated or lower (56):
- SLC19A1 (solute carrier family 19 member 1)
- DNAAF2 (dynein axonemal assembly factor 2)
- DNAJC16 (DnaJ heat shock protein family (Hsp40) member C16)
- EHMT1 (euchromatic histone lysine methyltransferase 1)
- CPNE3 (copine 3)
- CALM1 (calmodulin 1)
- CD33 (CD33 molecule)
- PLXND1 (plexin D1)
- PIK3C2B (phosphatidylinositol-4-phosphate 3-kinase catalytic subunit type 2 beta)
- COL6A1 (collagen type VI alpha 1 chain)
- PSMA2 (proteasome 20S subunit alpha 2)
- ZXDC (ZXD family zinc finger C)
- CEP135 (centrosomal protein 135)
- CALD1 (caldesmon 1)
- GATA3 (GATA binding protein 3)
- ATP6V0A2 (ATPase H+ transporting V0 subunit a2)
- ZSWIM1 (zinc finger SWIM-type containing 1)
- FAM135A (family with sequence similarity 135 member A)
- TNFRSF21 (TNF receptor superfamily member 21)
- PTPRF (protein tyrosine phosphatase receptor type F)
- ZNHIT2 (zinc finger HIT-type containing 2)
- GOLPH3L (golgi phosphoprotein 3 like)
- ARFGEF1 (ARF guanine nucleotide exchange factor 1)
- ZWINT (ZW10 interacting kinetochore protein)
- ZSCAN2 (zinc finger and SCAN domain containing 2)
- ZXDB (zinc finger X-linked duplicated B)
- GLUD2 (glutamate dehydrogenase 2)
- EIF3H (eukaryotic translation initiation factor 3 subunit H)
- CDT1 (chromatin licensing and DNA replication factor 1)
- ZNF821 (zinc finger protein 821)
- AK2 (adenylate kinase 2)
- ZWILCH (zwilch kinetochore protein)
- AGL (amylo-alpha-1,6-glucosidase and 4-alpha-glucanotransferase)
- ZNF79 (zinc finger protein 79)
- ZSCAN5A (zinc finger and SCAN domain containing 5A)
- ZNHIT6 (zinc finger HIT-type containing 6)
- ALDH7A1 (aldehyde dehydrogenase 7 family member A1)
- NALF2 (NALCN channel auxiliary factor 2)
- NPAS2 (neuronal PAS domain protein 2)
- TIMCC (TIM double twin CX3C motif chaperone)
- CCL5 (C-C motif chemokine ligand 5)
- PPP1R17 (protein phosphatase 1 regulatory subunit 17)
- NRXN3 (neurexin 3)
- CEP164 (centrosomal protein 164)
- CMPK1 (cytidine/uridine monophosphate kinase 1)
- ZNF783 (zinc finger protein 783)
- ABCA5 (ATP binding cassette subfamily A member 5)
- ZNF862 (zinc finger protein 862)
- ZNHIT3 (zinc finger HIT-type containing 3)
- CLN5 (CLN5 lysosomal BMP synthase)
- BCAT1 (branched chain amino acid transaminase 1)
- AMACR (alpha-methylacyl-CoA racemase)
- ZNF787 (zinc finger protein 787)
- AKR1C1 (aldo-keto reductase family 1 member C1)
- DLK2 (delta like non-canonical Notch ligand 2)
- HLA-DOA (major histocompatibility complex, class II, DO alpha)
